TMEM129
Homo sapiens, Harmonizome dataset CM4AI KOLF21J CRISPRi Gene Perturbation Atlas

transmembrane protein 129, E3 ubiquitin protein ligase.  (NCBI Entrez Gene Database, 92305)

Set type: gene perturbation
Association: gene-gene perturbation associations by differential expression of gene A following perturbation of gene B
Measurement: gene expression by RNA-seq

Increased expression (237):
PRDM12, FAM221B, THEM6, GRXCR2, OCM, PAPOLB, CHRNA6, TBX10, TSLP, CDH9, OAZ3, CEP295NL, HPD, CCR3, ADAMTSL5, KCNE4, ADAM11, MYO1F, CEBPA, MYT1L, SPHK1, ENPP3, EDAR, GSTT2, TBX20,
IL22RA1, RXFP4, SPINK6, DNAJC5B, TRH, HBA2, SLFN11, SOX1, MYL7, NAPSA, FGD2, PPBP, TRIM15, CD69, TXNDC2, FABP12, SHD, ADAT3, NPIPA8, TRPC5OS, BMP3, MS4A15, OR1L6, OTUD6A, AZGP1,
HSD3B1, GYPB, SHCBP1L, MYOM3, SLC23A3, RFPL3, MPP4, FAM3D, COXFA4L2, GGTA1, SQOR, ZNF726, BNC1, OR2T8, PDF, IQCF1, SMPX, HNF1A, CALHM5, CFAP157, CHCT1, CIMIP2B, EPCIP, PNMA6F, TBC1D3I,
C8orf90, PRRT1B, ARMH1, PEAK3, TMEM270, NPIPB8, GPR84, GOLGA7B, C10orf67, ANXA13, FCER2, OR6C4, NXPE1, PRB4, OAS1, IZUMO1, SIM2, SCRT2, NHLRC4, PNPLA1, LRRC71, STARD6, SAMD11, TCF23, PRR18,
OR2L5, C1QL3, GZMM, PVRIG, LDLRAD1, PMP2, MBOAT4, ZNF366, PCDHGB4, LYPD5, GNA15, PRSS37, TP63, DYTN, PAG1, RUFY4, CD177, ANKRD62, LRRC25, MAGEB17, NOG, PLA2G4E, OR3A3, TSPYL6, OR56A4,
EDN1, HKDC1, COX6A2, FAM135B, CNTD1, APBB1IP, VWA3B, BCO1, RAB40AL, RELN, SPINK9, LCT, KCNS1, BTNL8, CPSF4L, SPO11, SPHKAP, OAZ2, ITGA10, KLK11, PRR27, KIF1C, ASCL3, SLC17A6, RAB7B,
TM4SF19, KCNA2, C17orf78, BANF2, NRGN, MNX1, TMEM52B, CCDC87, PCDHGA12, LY6G6C, EBI3, SPDEF, CD3E, GCNT3, RIIAD1, AMDHD1, SLX1A, ABLIM3, FGF10, FAIM2, MSTN, TSPAN14, EFCAB12, C1orf105, CHRM1,
ABCA10, ZBED6, TMIGD3, CD8A, NAT2, DNAJC28, SAXO6, CIZ1, ASB16, NUDT4B, ZNF365, AP5M1, UBQLN4, TMEM120B, MTA3, CCNL2, RTN4IP1, ATXN1, ACE2, CACNA1C, NACAD, ARHGAP12, BTRC, CAPN11, SMYD4,
DYNC2I1, RFPL2, H2AC6, RPS29, CDIP1, TNPO1, HSPA4L, ARRDC4, SH3BP1, E2F7, GNAQ, KIAA2013, NPAT, CEP97, PHLDB3, RBPMS, ATP5PD, PLSCR3, ZNF646, SNX21, PKD1L2, SULT1A1, SRP68, ZBTB35, ITPA,
MEX3C, FER, CD72, OLIG1, BRICD5, NRBP2, ESR2, TMSB4X, RASEF, FAIM, FXN, CCDC91

Decreased expression (121):
GALNT4, CLDN19, NANP, EIF1AX, HACE1, CLDN1, TMSB15C, TOB1, PTX3, ITGB1BP2, MLF2, EMSY, TRAF4, C1R, KCNJ2, IKZF1, ACTRT3, PAH, TACC3, LPAR6, KRTDAP, SH2B3, LRRC55, SGCG, BTBD19,
PRSS22, TMOD4, LVRN, KRTAP13-4, EYA4, CD226, TMEM272, F5, CLEC6A, FA2H, NAA15, BHLHE40, PTPRQ, HSD3B7, LIX1, PTGS1, ADGRG3, PGLYRP1, HEPHL1, CYP3A43, FADS6, SNX31, SERPINB4, LGALS14, CDH22,
TULP3, SLC7A4, KCNN4, ALDH3B1, ZNF700, PLAC1, HIPK2, DYDC1, GOLGA6C, CISH, KCTD21, FAF2, SLC6A11, KLK8, NGF, PELI3, GMIP, TENM2, LRRC4C, SLC17A9, C2CD3, C4orf51, SNAI1, ZBTB32, METTL16,
C10orf143, ZBTB1, MED12L, EIF4A1, LYSMD3, LCMT2, TASP1, LAMA5, TXNRD3, PPP2R1B, PPP1R12A, TBC1D30, OLFM2, RPS6KA1, ZNF511, CNDP1, SPC24, FOS, CDC42SE2, KIAA1328, UBAP1, HEY1, IGF2BP1, ID3, TMEM130,
FOXO6, DAGLB, PECR, PIK3CB, TEN1, AIG1, CD74, CHST7, PGM3, HBEGF, TBC1D2B, ACD, RPUSD4, TTC5, CNOT8, ZNF385D, DPM1, ZNF263, ZNF329, PHF6, TIAL1
